Organism: Homo sapiens
Source: Enrichr library LINCS L1000 Chem Pert
Set type: genes differentially expressed after treatment with a drug or compound
Resource: https://clue.io/

Up-regulated or higher (34):
HTATIP2 ABHD6 BBOX1 PCTP RGCC TXNIP KLK11 SLC1A1 ARHGAP29 VNN1 BID LDB2 TMEM204 TSC22D3 PSIP1 CYP2J2 COBL CADPS2 PCK1 CEP57 TFF3 S100P CPE KRT19 BLNK
PLCB1 DNAJB6 GPR37 TES CRABP2 FAM107A EXPH5 RPS4Y1 EFNB2

Down-regulated or lower (28):
RELB CXCL8 CHST2 HAS2 TSKU HMOX1 LAMC1 CAPNS1 SMAD7 SELENOP PTX3 UGDH AKAP12 XIST CXCL3 TM4SF1 TNFAIP3 CXCL13 HSPH1 SOX4 PTGS2 IER3 HSPA8 VAV3 NRIP1
GLS KRT14 TFPI2

Set: LJP006 HME1 3H-nintedanib-3.33
